Gene list: Striatum Protein Module pM7 (Black) PMID26900923
Species: Mus musculus
Database: Enrichr library HDSigDB Mouse 2021
Study: PMID:26900923
Set type: gene signatures collected for Huntington's disease research
Resource: https://www.hdinhd.org/

Genes (234):
Pck2, Flot1, Sirt2, Hadhb, Nufip2, Dus3l, Toe1, Anln, Fabp4, Dmac2l, Ralyl, Nova1, Ppp1r21, Kcnd3, Pop1, Pin4, Srpk2, Map7d2, Aacs, Nisch, Otud7b, Pus1, Sec23b, Anxa5, Mtmr10,
Gm2a, Prkra, Ubap2, Abcf2, Metap2, Rabac1, Vat1, Enpp6, Nabp2, Rufy2, Cpeb3, Rdx, Insc, Nacc2, Ildr2, Vldlr, Nek7, Kcnip4, Mag, Dgat1, Triqk, Stau2, Snx7, Fkbp3, Map3k2,
Sec11c, Myo1d, Trappc8, Clasrp, Taf15, Anapc15-ps, Git2, Cldn12, Gdi2, Telo2, Frs3, Tln1, Scg3, Cct2, Trmt1l, Gmpr2, Top3b, Drap1, Eef1d, Cdc42bpa, Tfg, Ctsd, Arsb, Plekhb1, Usp25,
Pcbd2, Eef2, Ilf3, Lipe, Abca2, Msi2, Phlpp2, Mccc2, Tomm34, Gng11, Sestd1, Txnrd1, Adnp, Ighg1, Abcc1, Rpl7l1, Asap2, Arsa, Plin3, Gigyf2, Tmem43, Stat5b, Mpdz, Mpst, Rab11fip5,
Etfdh, Syf2, Map4, Rps4x, Trim3, Gpd2, Clip3, Inpp5f, Rela, Bcas1, Kndc1, Acadvl, Myh14, Vav3, Rrp9, Carhsp1, Pfas, Elavl4, Mrpl16, Fah, Ppil2, Ankrd40, Pcyt1a, Uckl1, Psat1,
Hsd11b1, Sri, Ttr, Atp11c, Gsto1, Osbpl1a, Rrbp1, Stxbp6, Gss, Lmln, Pcdh10, Ddx21, Chrm2, Pcdhb19, Pdhx, Snd1, Pnpo, Cd44, Ctsa, Aldh1b1, Max, Abracl, Alb, Msto1, Usp22,
Ggact, Mri1, Depdc5, Ubr3, Rasa3, Glg1, Xiap, Elavl2, Pa2g4, Rpl30, Vps37a, Enpp1, Elapor2, Adam10, Fxr1, Golgb1, Apoc3, Slc38a1, Mtmr6, Sdf4, Lrp1, Lmnb1, Asph, Katnal1, Apod,
Acy3, Fubp1, Hltf, Fubp3, Pwwp3a, Aven, Nell2, Shmt2, Gprasp1, Rab31, Scaper, Coq10a, Tmem63b, Cnot3, Psme2, Ppox, Nudt9, Acadm, Rdh13, Smc3, Hacl2, Adgra1, Snx1, Phldb1, Nagk,
Rock1, AW551984, Snx32, Ewsr1, Dstyk, Galk1, Atp8a1, Fa2h, Arhgef10, Cdc42ep1, Ldb3, Cmpk2, Rdh11, Dlg5, Pigg, Mrpl1, Asl, Chd3, Ccdc136, Hsd17b4, Slc35g2, Pcm1, Uba6, Terf2ip, Arhgap17,
Llgl1, Hdhd5, Tsc22d3, Acsf2, Ermn, Mfn2, Ifit3, Rtn2, Rps19
